Gene list: MGS222 C2c12 myoblast mbnl1 knockdown v control GSE29990
Species: Homo sapiens
Database: Enrichr library SysMyo Muscle Gene Sets
Study: GSE29990
Set type: genes differentially expressed in disease samples or models against controls
Resource: http://sys-myo.rhcloud.com/

Down-regulated or lower (300):
GPR15, GM13884, GM14340, GM21149, PSAPL1, CDK6, TCL1A, OLFR462, 1700042G15RIK, SH2B3, MBNL1, GM5039, OLFR429, 9430060I03RIK, H2-DMB2, MIR96, 9230009I02RIK, TNF, MIR9-3, 4930503H13RIK, OLFR1413, MRPL23, GM5346, E130116L18RIK, GM12,
OLFR1382, ANG3, GM10824, MIR211, BB114351, LOC101056110, GM7538, VMN1R224, 1700028B04RIK, CCL26, KISS1, 1810009J06RIK, GM12070, MIR187, HMGA2-PS1, VMN1R185, LOC101056056, GM19451, GM5154, LOC641235, 1700003D09RIK, SLC18A3, OLFR30, GM4907, LOC101055814,
MIR134, SMIM9, GM19902, GM10535, A930013B10RIK, SUCLG2, 1700120K04RIK, GM7710, OLFR1006, GM19281, C78653, GM19340, D630011A20RIK, OLFR151, LOC101056496, ITLNB, LEFTY1, GM9978, GM4868, MORC2B, MNX1, OLFR113, GM13553, 9530036M11RIK, VMN1R230,
GM20064, 6430411K18RIK, 4933401P06RIK, OLFR1380, OAZ1, D130062J21RIK, GM15821, MIR9-2, GM13770, 5830454E08RIK, 4933417D19RIK, OLFR463, RBM3, OLFR703, MIR292, SHISAL2A, GM6583, 4933409D19RIK, LOC101055812, LBX1, OLFR635, 4930481B07RIK, OLFR547, RPL24, OLFR317,
OLFR1444, 2610035D17RIK, GM3285, 4933401B06RIK, GM16496, ALDOART2, GM382, OLFR1445, PRPMP5, MIR216A, OLFR1337, OLFR211, SLC22A28, MC3R, GM10505, SIRPB1A, OLFR978, OLFR520, FABP2, NMUR1, GM10617, VMN1R179, 1700042O13RIK, GM10667, LOC101056506,
GM11937, GNG13, OLFR1141, KBTBD13, GM6408, GM20325, GM12996, OLFR1338, TAS2R102, GM20073, 1700034J04RIK, HBB-Y, GPBAR1, ISLR2, OLFR1406, CCR1L1, OLFR981, GM14839, TDH, GM5174, CLDN6, 8430426J06RIK, OLFR656, OLFR1355, VMN1R233,
KRT80, DCAF12L1, GDF1, KLK15, LOC101055986, OLFR52, 4930579D07RIK, TAAR6, GM9881, GM10362, MAGEB17-PS, OLFR1036, MIR1251, LOC100862627, OLFR665, OLFR1322, MIR7-2, GEMIN8, VMN1R1, OLFR1020, GM17540, MIR16-1, GM5069, OLFR686, VMN1R193,
INAFM1, OLFR47, OLFR420, TRIM58, MIR328, SPIB, GM17747, MIR412, SAYSD1, GM19783, LOC101055975, OLFR617, GM9484, OLFR524, TMEM89, LOC100502818, POU4F3, MIR323A, TAS2R113, GM2984, GM12108, OLFR901, TAS2R140, MIR92-2, BC049352,
GRXCR2, IL22, OLFR1342, IQCF6, RPL10, OLFR214, LTA, BE949265, KRTAP10-10, RHOX4F, LOC101055642, GM3646, MIR34A, GM9964, GM10471, LOC101056518, STYX, E530011L22RIK, LOC100862498, OLFR608, RTN4RL1, GM6557, DEFB5, GM10724, OLFR607,
CAPNS2, MIR760, GM10253, PPNR, GM6713, GM5646, KCNJ3, OLFR629, MIRLET7I, OLFR1344, 1110020C17RIK, TINAGL1, 4930556A20RIK, LOC101056065, KIF4-PS, OLFR434, APOC2, LOC101056331, PRH1, TMEM171, C030029H02RIK, VMN1R41, MIR138-2, TAAR7B, 5430421F17RIK,
FZD9, GM4981, DNAJB8, OLFR12, KIF2B, D930019O06RIK, 2410018L13RIK, OLFR663, GM6744, GM13842, BC080695, 2810030D12RIK, GM10100, KIS2, CES2C, KRTAP9-9, OLFR1394, MIR194-2, OLFR315, 4933427E11RIK, UBE2D4, TMEM213, C030048H21RIK, GM15881, GM19501,
MIR326, OLFR732, MIR1899, NKX3-1, LOC101055759, OLFR609, LOC101056044, TAS2R109, MIR129-1, JPH4, GM3898, OLFR411, SPEM1, DYDC2, GM10574, 4921513H07RIK, CITED4, GM12271, OLFR655, GPR50, GM10142, GM17733, GM10287, FCRLB, LHB
